Organism: Mus musculus
Source: Enrichr library SysMyo Muscle Gene Sets
Set type: genes differentially expressed in disease samples or models against controls
Resource: http://sys-myo.rhcloud.com/

Up-regulated or higher (90):
- Snhg17 (small nucleolar RNA host gene 17)
- Zfp748 (zinc finger protein 748)
- Sphk1 (sphingosine kinase 1)
- Nfkbia (nuclear factor of kappa light polypeptide gene enhancer in B cells inhibitor, alpha)
- Zfp202 (zinc finger protein 202)
- Ddit4 (DNA-damage-inducible transcript 4)
- Dusp2 (dual specificity phosphatase 2)
- Zup1 (zinc finger containing ubiquitin peptidase 1)
- H1f2 (H1.2 linker histone, cluster member)
- Ddit3 (DNA-damage inducible transcript 3)
- Zfp7 (zinc finger protein 7)
- Sh3bp2 (SH3-domain binding protein 2)
- Errfi1 (ERBB receptor feedback inhibitor 1)
- Sertad1 (SERTA domain containing 1)
- Id1 (inhibitor of DNA binding 1, HLH protein)
- Ankrd16 (ankyrin repeat domain 16)
- Bdkrb1 (bradykinin receptor, beta 1)
- Id3 (inhibitor of DNA binding 3)
- Serpine1 (serine (or cysteine) peptidase inhibitor, clade E, member 1)
- Map3k14 (mitogen-activated protein kinase kinase kinase 14)
- Prmt6 (protein arginine N-methyltransferase 6)
- Gga3 (golgi associated, gamma adaptin ear containing, ARF binding protein 3)
- Atf3 (activating transcription factor 3)
- Mt1 (metallothionein 1)
- Traf2 (TNF receptor-associated factor 2)
- Trib1 (tribbles pseudokinase 1)
- Irf1 (interferon regulatory factor 1)
- Clk2 (CDC-like kinase 2)
- Tsc22d3 (TSC22 domain family, member 3)
- Snhg12 (small nucleolar RNA host gene 12)
- Luc7l (Luc7-like)
- Clk4 (CDC like kinase 4)
- Gadd45g (growth arrest and DNA-damage-inducible 45 gamma)
- Zfp58 (zinc finger protein 58)
- Edn1 (endothelin 1)
- Hoxa1 (homeobox A1)
- Zfp324 (zinc finger protein 324)
- Klf10 (Kruppel-like transcription factor 10)
- Per1 (period circadian clock 1)
- Alkbh1 (alkB homolog 1, histone H2A dioxygenase)
- Alkbh4 (alkB homolog 4, lysine demethylase)
- Mt2 (metallothionein 2)
- 5430416N02Rik (RIKEN cDNA 5430416N02 gene)
- Jun (Jun proto-oncogene, AP-1 transcription factor subunit)
- Casp2 (caspase 2)
- Mmaa (methylmalonic aciduria (cobalamin deficiency) type A)
- Trit1 (tRNA isopentenyltransferase 1)
- Rabggtb (Rab geranylgeranyl transferase, b subunit)
- Btg2 (BTG anti-proliferation factor 2)
- Bcl3 (B cell leukemia/lymphoma 3)
- Dusp1 (dual specificity phosphatase 1)
- Socs3 (suppressor of cytokine signaling 3)
- Rassf1 (Ras association (RalGDS/AF-6) domain family member 1)
- Zfp157 (zinc finger protein 157)
- Ccnl2 (cyclin L2)
- Rasl11b (RAS-like, family 11, member B)
- Taf1a (TATA-box binding protein associated factor, RNA polymerase I, A)
- Noct (nocturnin)
- H3c4 (H3 clustered histone 4)
- Atf4 (activating transcription factor 4)
- Zfp53 (zinc finger protein 53)
- Osgin1 (oxidative stress induced growth inhibitor 1)
- Nfil3 (nuclear factor, interleukin 3, regulated)
- 2610307P16Rik (RIKEN cDNA 2610307P16 gene)
- Gadd45b (growth arrest and DNA-damage-inducible 45 beta)
- Fbxl12 (F-box and leucine-rich repeat protein 12)
- Arrdc2 (arrestin domain containing 2)
- Hes1 (hes family bHLH transcription factor 1)
- Rgs2 (regulator of G-protein signaling 2)
- Slc15a4 (solute carrier family 15, member 4)
- Zfp939 (zinc finger protein 939)
- Cebpd (CCAAT/enhancer binding protein delta)
- Ccnl1 (cyclin L1)
- Ier3 (immediate early response 3)
- Bhlhe40 (basic helix-loop-helix family, member e40)
- Med23 (mediator complex subunit 23)
- Cxcl1 (C-X-C motif chemokine ligand 1)
- Zfp61 (zinc finger protein 61)
- Bcdin3d (BCDIN3 domain containing)
- Sgk1 (serum/glucocorticoid regulated kinase 1)
- Pvt1 (Pvt1 oncogene)
- Arrdc3 (arrestin domain containing 3)
- Ccn2 (cellular communication network factor 2)
- 9930012K11Rik (RIKEN cDNA 9930012K11 gene)
- Txnip (thioredoxin interacting protein)
- Tiparp (TCDD-inducible poly(ADP-ribose) polymerase)
- Pank4 (pantothenate kinase 4)
- Cox11 (cytochrome c oxidase assembly protein 11, copper chaperone)
- Prmt2ip (PRMT2 interacting protein)
- Zfp36 (zinc finger protein 36)

Set: MGS1007 Murine C2C12 myotube 1h diff cycloheximide pretreated v WT GSE16992
Study: GSE16992
